CPC016 MCF7 24H-trimipramine maleate salt-10.0
Homo sapiens, Enrichr library LINCS L1000 Chem Pert

Set type: genes differentially expressed after treatment with a drug or compound
Resource: https://clue.io/

Up-regulated or higher (31):
AAK1, ABL1, ADARB1, ADRA1A, AGRN, ARHGAP28, B9D2, BATF, C6orf47, CA12, CA4, CAPN10, CASP6, CBFA2T2, CEBPZ, CLEC16A, DSG2, EP400, GUF1, HDAC6, IER3IP1, IL22RA1, KIAA0894, KIF1C, LILRB3,
LMX1B, NAXD, NOTCH1, TM9SF1, UGGT1, ZNF148

Down-regulated or lower (8):
GNAI2 ARFRP1 CD7 DNAJA2 ZSCAN18 LRP10 CHD3 ZSCAN2
